# MRGPRD knockdown 96h PC3

Organism: Homo sapiens
Source: Enrichr library L1000 Kinase and GPCR Perturbations
Set type: genes differentially expressed after knockdown, knockout, mutation or overexpression of the named gene
Resource: https://clue.io/

Up-regulated or higher (300):
AATF, ACADL, ACADM, ACKR5, ACTA2, ADCY1, AMPD3, ANGEL1, ANK2, ANKRD27, ANKRD6, AP3S1, APIP, ARSA, ASB1, ATG101, ATP11B, ATXN2L, ATXN3, AZIN1, B3GALT2, BBS9, BNC1, BRINP1, BRWD1,
BSCL2, BTN3A1, C3orf36, CACNB1, CAMKV, CAPZB, CARS2, CASP3, CCDC6, CCDC9, CDC42BPA, CDH7, CDKN2A, CELF1, CELF3, CENPB, CETN3, CFDP1, CGGBP1, CHMP2A, CNGB3, CNKSR1, CNTLN, COXFA4L2, CRMP1,
CSF1, CSNK1G1, CSTPP1, CTDSPL, CXCL12, CYBC1, DAP, DAXX, DBT, DCAF8, DDX41, DDX60, DEK, DGKB, DGKZ, DNAJB5, DRC11, DRD2, EEF1AKMT3, EHD2, ELL, ELSPBP1, EML3, EPB41L4A, EPHX2,
EPS15L1, ESM1, ETFB, EXOC7, EYA2, F8, FAIM, FAM120A, FAM131B, FANCG, FBXL18, FCGR3B, FER1L4, FOXC2, FTH1, FTL, FUZ, G3BP1, GAB2, GABRA5, GATA2, GID4, GNL3, GNL3LP1, GP6,
GPR12, GPR32, GPR4, GPR6, GRM8, GUCY1A2, GVINP1, GZMA, H2BC15, H3C11, H4C7, HADH, HAPLN2, HIF3A, HIKESHI, HINFP, HLA-DOA, HLA-DQB1, HMMR, HSF1, HSF4, HSPA6, ICE1, IFT27, IGKV1-5,
IL12A, IL15RA, INHA, IRF9, ISOC1, KARS1, KAT2A, KAZN, KCNH1, KIF5C, KIR2DL4, KIR3DL3, KLF3, KLHL12, LDB1, LIMD2, LIN28A, LOC100272228, LOC100507619, LOC202181, LOC441204, LRP2, LRRK1, MAK, MAML3,
MAP2K5, MAP2K7, MARK3, MAU2, MBD4, MC3R, MCCC1, MCM4, MED27, MEGF8, MFAP1, MFN1, MICOS10P1, MRPL9, MRPS15, MTOR, MYL12B, MYOC, NCAPD2, NDST4, NDUFAF5, NEK11, NEK4, NEUROG2, NF1,
NFRKB, NIPBL, NOP16, NOTCH1, NOTCH4, NSD1, NUP54, OR12D2, OR52A1, OVOL2, PABPC1, PAFAH1B3, PBX2, PCDHGA8, PCP4, PDE2A, PDE5A, PDGFRA, PEG3, PGM1, PHF21A, PHLDB1, PIN4, PKN2, PLA2G1B,
PLA2R1, PLCE1, PLEKHA6, PLPP2, PPP1R11, PPP2R2D, PPY2P, PRDX2, PRKAR1B, PRKCI, PRMT2IP, PSME1, PSMF1, PTK2B, RAB23, RAB3GAP1, RAC1, RAD1, RAP1GAP, RARG, RASA2, RASGRP2, RBFA, RBM42, RECQL,
RFC1, RGS9, RPA4, RPAP2, RPL26L1, RPL3, RSRP1, RYR2, SAMM50, SEC14L5, SELE, SEMA3E, SEMA6D, SH3BP5, SH3GL2, SIN3B, SLC14A2, SLC2A6, SLC30A4, SMG7, SMIM8, SMNDC1, SNRPA, SNX13, SNX27,
SP3P, SPAG11B, SPG21, SPOCK3, SPTBN4, SPTBN5, SSPN, STARD5, STX8, SUV39H1, TAB1, TAOK3, TAP2, TCEA1, TECTA, THG1L, THOC6, TMEM243, TMEM39B, TNPO2, TRADD, TRAF3IP2, TREML2, TRPC2, TSEN34,
TYK2, USP22, UTP6, XRCC1, YES1, ZBED4, ZC2HC1A, ZFAND1, ZFP2, ZFP36, ZMYM3, ZNF117, ZNF133, ZNF195, ZNF248, ZNF334, ZNF337, ZNF345, ZNF506, ZNF518A, ZNF550, ZNF606, ZNF669, ZNF74, ZNF76

Down-regulated or lower (300):
POFUT1, B4GALNT1, CHST11, C8G, ZBTB1, TM2D3, TPTE, MIF, TET3, OR2H1, STAM, NCR2, PUF60, OR1F2P, GNAS, CLTCL1, PPP5C, SPCS3, AMHR2, POLE, FIS1, RRP1B, P2RY4, PCM1, C1orf35,
RCAN3, SH3GL1, SPAG9, HGFAC, ME2, PHTF2, PRSS22, NUP58, ASB13, PRRG3, LRP1B, MATN4, ANKRD40, CXCR6, LBR, F2RL1, ADAM20, F2RL3, SELENOT, FGF8, RTN4, PPP2R3C, CFL1, RPS15A, MAT1A,
ELOVL1, DDX28, COLEC10, CDKN2A-AS1, KCNK7, FZR1, GRK1, TREX2, BLZF1, PNMA1, SACS, PIH1D1, LOC440792, PANK3, GRIN2C, UBR4, LDHB, ENOPH1, ATP6V0B, LUZP1, RAB5IF, AKAP7, F2RL2, GOSR2, TRIB1,
NFE2L1, NKX6-1, CRYBB1, PAXBP1, TMEM208, SLC12A4, MST1L, CEACAM4, PAX3, RAB4B, ADK, ZFAND5, GRIK2, CHKA, DNASE1, SLC11A2, MLXIPL, POR, GOLGA3, NR6A1, EN2, TCF15, CDKL5, CUL1, IER3,
SCLY, GLCE, NDUFA9, IL22, DPP3, LARP4, GJA3, PWP1, VPS28, YAF2, TEX10, CPEB3, SLC19A1, GNB5, P3H4, USP7, CST2, PFN1, FAM182B, CCDC70, SCAF8, TRAPPC14, SYNGR2, CYP2D6, LNPEP,
SMC1A, BIN3, ATP6V0A2, OXCT2, NECTIN1, PCYT2, TAT, AURKA, PDCD5, GAS8-AS1, STK3, ADRA1D, ZWINT, APPBP2, TRAM1, POLR2L, TEDAR, DMAC2L, SREK1, DHX29, ST3GAL2, OXA1L, ATP2A2, PSMD3, ADPGK,
NRCAM, GHRH, NPHP4, ABCB1, RHO, ARL8B, CDH3, NUP88, FKSG49, CHRNA10, B4GALT7, SMPD1, PRRC2B, MPHOSPH9, SOX30, TUBB, PLD2, GYS2, CYP2B6, BLVRA, DUSP14, MTMR9, PRKCSH, GCNT1, TSPYL2,
ROBO3, CADPS, C9, NAGLU, KDM5B, USP10, ZNF385D, ADGRB1, KIFC3, BTBD1, CDK5RAP1, MYL7, ODAD2, UBE3B, CTSC, GRB14, EXOG, RNF126, EI24, TCP10L, CREB3L1, PSMD1, PRC1, ME1, RBMS2,
MRTFA, SH3GL3, PCDHB13, SCARB2, APC2, NSD2, SNX6, GPC5, ODAM, IBSP, TRPV4, ZNF212, TBC1D4, TXNRD1, ERC2-IT1, ZFP64, TEDC2, SLC24A2, GRM2, MGAT5, VPS33A, SAFB, SEC61A2, DDX21, CDC14A,
PLK3, DCUN1D4, LINC00652, OPRL1, FIP1L1, SPX, DALRD3, RCC1L, GPN3, TRAPPC8, RER1, POLR3F, MAP3K14, ELAC1, LLPH, PGAM2, NPY5R, DR1, WNT16, TRIM9, GABRA6, GRM1, ACLY, USP24, SLCO1A2,
MTNR1B, UBE4A, APOBEC3F, LOC100507284, LYPLA2P1, MAN2A1, NFKB2, SNRNP70, PRDX6, PHAF1, METTL2B, EXOSC2, PIGT, U2AF2, HOXC5, KIF2C, EGR4, PMS2P3, CACNA1E, MED8, LHX2, NOP14-AS1, G3BP2, CCDC33, TATDN2,
KRT83, RGS20, ARG1, MOS, TBXA2R, MAPK4, KIF25, RAPGEF1, ATAD3A, CT55, ABCC8, CDC42, SYNJ1, NACA2, EEF1D, SERINC3, FSCN1, OR5I1, TDG, SOCS6, CD163, TRA2B, PTCH2, SLC2A8, POLD4
